Gene list: CPC017 NPC 24H-geldanamycin-10.0
Species: Homo sapiens
Database: Enrichr library LINCS L1000 Chem Pert
Set type: genes differentially expressed after treatment with a drug or compound
Resource: https://clue.io/

Up-regulated or higher (39):
ABHD2 ADSL AHNAK AK2 APOBEC3A BTBD7 CACTIN CCND2 CEP104 CHIC2 CYP1A2 DPF2 EI24 H2BC4 IGHM IL12A IL16 LEPR MBNL1 NPHP4 NR0B1 NR0B2 NREP ODR4 POLG2
POU3F2 PPARG QTGAL RBMS1 RPAIN SIGLEC8 SPATA6 SPICE1 TAPBPL TBC1D1 ULK2 VEGFA ZNF821 ZNF83

Down-regulated or lower (45):
- IGF1R (insulin like growth factor 1 receptor)
- LSR (lipolysis stimulated lipoprotein receptor)
- DHRS7 (dehydrogenase/reductase 7)
- BECN1 (beclin 1)
- LPAR2 (lysophosphatidic acid receptor 2)
- CD7 (CD7 molecule)
- DAP (death associated protein)
- HFE (homeostatic iron regulator)
- HTR3A (5-hydroxytryptamine receptor 3A)
- ADGRB3 (adhesion G protein-coupled receptor B3)
- TFDP1 (transcription factor Dp-1)
- FAM163A (family with sequence similarity 163 member A)
- CYSLTR2 (cysteinyl leukotriene receptor 2)
- FAM149B1 (family with sequence similarity 149 member B1)
- RARB (retinoic acid receptor beta)
- LAGE3 (L antigen family member 3)
- CALM3 (calmodulin 3)
- DEGS1 (delta 4-desaturase, sphingolipid 1)
- ATP2B1 (ATPase plasma membrane Ca2+ transporting 1)
- CA12 (carbonic anhydrase 12)
- DHRS2 (dehydrogenase/reductase 2)
- ZSCAN16 (zinc finger and SCAN domain containing 16)
- PNLIPRP2 (pancreatic lipase related protein 2 (gene/pseudogene))
- CASP1 (caspase 1)
- REX1BD (required for excision 1-B domain containing)
- NR2F6 (nuclear receptor subfamily 2 group F member 6)
- IGFBP1 (insulin like growth factor binding protein 1)
- PMPCA (peptidase, mitochondrial processing subunit alpha)
- PIGH (phosphatidylinositol glycan anchor biosynthesis class H)
- GRN (granulin precursor)
- DICER1 (dicer 1, ribonuclease III)
- FOLH1 (folate hydrolase 1)
- STAT5B (signal transducer and activator of transcription 5B)
- ADAR (adenosine deaminase RNA specific)
- ST3GAL6 (ST3 beta-galactoside alpha-2,3-sialyltransferase 6)
- ITGB3 (integrin subunit beta 3)
- ZSCAN12 (zinc finger and SCAN domain containing 12)
- ARID4B (AT-rich interaction domain 4B)
- RAB4A (RAB4A, member RAS oncogene family)
- AP1S1 (adaptor related protein complex 1 subunit sigma 1)
- CD164 (CD164 molecule)
- ARHGAP28 (Rho GTPase activating protein 28)
- CD27 (CD27 molecule)
- IPO9 (importin 9)
- CD6 (CD6 molecule)
